Pten KO mouse GSE49562 sample 2321
Mus musculus, Enrichr library Gene Perturbations from GEO

Study: GSE49562
Set type: genes differentially expressed after knockdown, knockout, mutation or overexpression of the named gene
Resource: http://www.ncbi.nlm.nih.gov/geo/

Up-regulated or higher (406):
1700088E04Rik, Abcc3, Acadsb, Acer2, Ackr2, Acp3, Acta1, Actr3, AIM1, Ak3, Alcam, Aldh6a1, Aldoa, Aldoc, Alox5ap, Ank, Ankrd46, Apcdd1, Hap1, Apoc1, Apod, Aqp5, Arg2, Arid2, Arl8a,
Armh4, Atad1, Atp1a1, Atp1b1, Atp2a3, Bach1, Bbln, Bcas2, Bkgd, Brat1, Bsnd, C1qb, C1qc, C1qtnf12, C2, Cadps2, Calb2, Camp, Cat, Cav1, Ccdc3, Ccnd2, Cd1d1, Cd93, Cdc42ep3,
Cdh1, Cdhr1, Celf2, Ces1d, Cfi, Cggbp1, Chac1, Chchd10, Chodl, Chrnb1, Chst1, Cited4, Ckb, Clcnka, Clcnkb, Cldn23, Cldn3, Cldn4, Cldn6, Clic6, Clu, Cmtm8, Col4a1, Cox20, Cox6c,
Cpne6, Cpq, Creb3l4, Crtac1, Cryab, Cstdc4, Ctsb, Ctsc, Ctsh, Cttnbp2nl, Cx3cr1, Cyb561, Cygb, Dapk2, Dazap2, Dct, Ddit4, Dennd1c, Dennd2a, Depp1, Dgkg, Diras2, Dkk3, Dlx3, Dmkn,
Dstn, Dynlrb2, Eeig1, Efhd1, Egln3, Egr1, Eif2ak3, Elavl1, Elf5, Enpp2, Entpd2, Ep300, Ephb1, Espn, Esrp1, Esrrb, Exoc4, F11r, F13a1, Faah, Fam107a, Fam184b, Fam20a, Fam91a1, Fblim1,
Fbxo32, Fcer1g, Fcna, Fgf13, Fgfbp3, Flt1, Fndc7, Foxd1, Foxq1, Frrs1, Fst, Fzd6, Gadd45g, Gal, Gal3st1, Gap43, Gas6, Gata2, Gch1, Gcnt1, Gcnt2, Gjb2, Gjc1, Gjd2, Gkap1,
Gna14, Gnaq, Gpc5, Gpc6, Gpnmb, Gpx2, Grb7, Grem1, Grhl2, Gsk3b, Gsta4, H2-T23, H3f3b, Hadhb, Hdac2, Hdc, Hexb, Hey1, Hey2, Hmgcs2, Hs3st1, Hsd17b7, Hsdl1, Hspb1, Htr3a,
Ibsp, Idh2, Ids, Ifitm3, Ifnlr1, Igdcc3, Igf2bp3, Igfbp3, Igfbp7, Igsf1, Il33, Insm1, Irf6, Irgm2, Itgb6, Itm2b, Kcne2, Klf3, Klhl7, Krt17, Krt18, Krt23, Krt8, Large2, Lcn2,
Ldoc1, Lipa, Litaf, Lmo2, Lmx1a, Lrba, Ltf, Lurap1l, Ly6a, Lyve1, Lyz1, Lyz2, Mansc1, Marchf5, Marveld3, Mcoln3, Med28, Meis2, Mfap1b, Mfng, Mgarp, Mims2, Mmp14, Mmp23, Moxd1,
Mrc1, Ms4a7, Msc, Mt1, Mtmr12, Myl1, Mylpf, Mzt1, Nefh, Nefm, Nfe2, Ngp, Nherf1, Nhsl1, Ninl, Nr2f1, Nrcam, Nrp1, Ntm, Nuak2, Oc90, Ocln, Ostm1, Otoa, Otol1,
P2ry6, Pafah1b1, Paip1, Papola, Pcdh17, Pcdh20, Pdcd4, Pdgfrl, Pdia6, Pex14, Pglyrp1, Phox2a, Pik3r3, Pip5k1b, Pkd2l1, Plekha2, Plekhb1, Pmel, Ppbp, Ppp2r2b, Prepl, Prg2, Prkcq, Prph, Prr15,
Prr15l, Prrx1, Prss35, Prss8, Cap1, Prxl2a, Psmb1, Ptgds, Ptges3, Pyy, Rab38, Rab5c, Rasl10a, Rasl11b, Rbbp9, Rbm47, Rec8, Retreg1, Rgcc, Rgs10, Rgs4, Rhob, Rassf4, Ripk4, Rlbp1, Rnase1,
Rnd2, Rnf145, Robo1, S100a1, S100a10, S100a6, S100a8, S100a9, Scamp1, Scnn1b, Sct, Sdf4, Sel1l3, Sla, Serpina3n, Sfrp1, Sfrp2, Sftpd, Sgk1, Spp1, Shh, Sipa1l1, Skap2, Slc14a1, Slc25a16,
Slc26a4, Slc27a2, Slc32a1, Slc40a1, Slc6a15, Slc6a2, Slc7a8, Smap1, Smtnl2, Snap23, Socs2, Sox21, Sox9, Sparc, Sphk1, Spire2, Stfa1, Sult4a1, Syn2, Syngr1, Syt4, Taf13, Tbc1d20, Tbx3, Tcaf2,
Tceal5, Tecta, Tectb, Tfcp2, Tgfb2, Th, Thy1, Timmdc1, Tmc7, Tmed2, Tmem117, Tmem132c, Tmem178, Tmem184a, Tmem204, Tmem234, Tmem254, Tmem255a, Tmod1, Tmprss2, Tnnc2, Tpd52, Trappc2b, Trip12, Trmt2b,
Trp53inp1, Trp53inp2, Tspan12, Ttr, Ttyh1, Tubb6, Tulp2, Ubxn1, Ugt8a, Ush1c, Vat1l, Vav3, Vgll4, Vldlr, Vwf, Wdr6, Wfdc12, Wfdc2, Wfdc3, Wnt3, Wnt5a, Wwc1, Xpa, Zbtb8b, Zdhhc14,
Zfand6, Zfp263, Zfp36l1, Zic3, Zng1

Down-regulated or lower (194):
6430411K18Rik, Aard, Abcc10, Adcy1, Agpat5, Ahsp, AI118078, AI837181, AK129341, Alas2, Amer3, Anapc15, Angpt1, Arhgap35, Arhgap45, Asf1b, Asic1, Atad5, Atg9b, Atp5mc2, Aven, B3gat1, B3gnt5, Bud31, Cad,
Caln1, Carmil3, Cbr2, Ccar1, Ccdc88a, Ccne2, Cdc50a, Cenpp, Cep83, Chtf18, Ckmt1, Clk4, Cry2, Cspg4, Cwf19l2, Cyb5rl, Cyp26b1, Dctd, Dctn1, Ddb1, Ddx27, Ddx3y, Dusp26, Dzip3, Eef1a2,
Elavl2, Enpp6, Erdr1x, Esco2, Etaa1, Fam171a1, Fam185a, Fancd2, Fbl, Fbxl6, Fnip1, Foxa3, G6pc3, Gart, Gm5796, Gnl3, Gprin1, Grwd1, Gsto1, Gulp1, H2ac21, Hapln1, Has3, Hba-x, Hbb-bh1,
Hbb-y, Hcn2, Hmgn5, Hspa12b, Immp2l, Impdh2, Ina, Irx2, Islr, Khsrp, Kif15, Klf2, Lgals3, Lpar4, Lrrc45, Lypd1, Mbnl1, Mettl22, Miip, Mov10, Mrm3, Mrps17, Mrto4, Mta1, Mthfd1,
Mthfsd, Mysm1, Myt1, Nhej1, Nle1, Nme4, Nop56, Npy, Nrm, Ntn3, Onecut2, Pcsk1n, Pdcd10, Per2, Perm1, Pgls, Pgm2l1, Phlda2, Phldb1, Pold2, Ppfia3, Prpf38b, Prr18, Psmb10, Ptrh2,
Pvalb, Rev1, Rfc5, Rims3, Rin1, Rinl, Ro60, Rpl29, Rps15a, Rpusd4, Rrp15, Rusc2, Scin, Scn11a, Sema3a, Skic8, Slc1a6, Slc4a1, Smad3, Smarcc2, Smpdl3b, Sncg, Snhg11, Snora65, Snx21,
Spdl1, Spock3, Srm, Srpra, Stag2, Stk35, Swt1, Taf1d, Tasor2, Tcea2, Tfrc, Tia1, Timp1, Tmem132e, Tmem145, Tmem97, Trap1, Trappc9, Trim10, Trpm4, Uck2, Usp16, Usp29, Vars1, Vgf,
Vill, Vsnl1, Wdr11, Wdr5, Wdr83os, Zbtb22, Zfas1, Zfp101, Zfp13, Zfp160, Zfp37, Zfp760, Zfp865, Zfp869, Zfp930, Zfp943, Zfpl1, Zpr1, Zranb2
